Organism: Homo sapiens
Source: Enrichr library LINCS L1000 Chem Pert Consensus Sigs
Set type: genes differentially expressed after treatment with a drug or compound
Resource: https://maayanlab.cloud/sigcom-lincs/#/Download

Up-regulated or higher (248):
A2M ABCG2 ACTG2 ADA ADORA2B AGR2 AKAP12 AKR1B10 ALDH1A1 ALDH1A2 ALDH1A3 ALOX5AP APOBEC3G ARHGDIB ARHGEF3 ARHGEF6 ASF1B ASRGL1 ATP9A AUTS2 BCHE BIK BUB1 C2CD2 C3
CA12 CAMK2N1 CAPZB CARHSP1 CCL2 CCL5 CCNA2 CCNB1 CCNF CD14 CD200 CD53 CD74 CD93 CDC20 CDC42EP4 CEACAM5 CEP55 CFI CIB1 CLDN7 CLDN8 CNN1 COG7 COLEC12
CORO1A CSGALNACT1 CTSH CTSS CX3CR1 CXCL1 CXCL5 CXCL6 CXCL8 CXCR4 DDIT4 DHRS3 DLGAP5 DLST DNAJC7 DPYSL3 DUOX2 DUSP6 EIF5A ELF3 ERAP2 EYA2 F13A1 F2R FAR2
FCER1G FCGR2A FYB1 GALNT12 GALNT7 GANAB GATA6 GFPT2 GIMAP4 GINS1 GLUL GMDS GPRC5A GPRC5B GPX2 GYPC GZMA HBB HCLS1 HES1 HIRA HMGB2 HMMR HNRNPA0 HOXA10
HOXA5 HOXB2 HOXB7 HS3ST1 IDH2 IER3 IFI16 IFITM1 IGFBP2 IGFBP3 IGFBP5 IL27RA IL6ST IRF1 KCNMB1 KCTD12 KIF20A KLRB1 KLRK1 KRT18 KRT19 KYNU LAMA4 LAPTM5 LCP2
LEF1 LMNB1 LMO4 LPAR6 LTBP3 LTF LXN LYZ MAN1C1 MAP3K1 MARCKSL1 MDK MEIS2 METRN MGAT4A MGP MKI67 MLPH MMD MS4A6A MUC4 MYC MYH11 MYO5C NCAM1
NDC80 NEK2 NES NFKBIA NKG7 NKX3-1 NMB NQO1 NR2F1 NR2F2 NRIP1 NRP1 NUDT4 NUSAP1 OLFM4 PBX1 PDE4B PDE9A PDGFRA PIK3R1 PITPNC1 PLA2G2A PLAAT4 PLBD1 PLCB1
PLIN2 PLK1 PLN PLOD2 PLTP PMP22 PPARG PRF1 PRKCD PROM1 PRPF19 PSRC1 PTGIS RAB20 RAD23B RARRES1 RBP1 RESF1 RFC2 RGS10 RGS17 RGS2 RHOB RNASE1 RNASET2
RNF130 RRS1 SAMHD1 SELENOP SERPINA3 SERPINB9 SERPINF1 SFRP1 SKAP2 SMAD3 SMAGP SMARCD2 SNCAIP SOBP SORBS1 SORL1 SOX4 SPARC SPARCL1 SPOCK1 SRPX2 SRSF7 ST3GAL5 TBC1D1 TCN1
TENT5C TF TFF1 TFPI2 TGM2 TMPRSS2 TMPRSS4 TMT1A TNFAIP2 TNFAIP3 TNFAIP8 TNFSF10 TOP2A TPD52L1 TRAF4 TSKU TYROBP UBE2L6 VCAM1 WT1 WWTR1 ZFP36L2 ZHX2

Down-regulated or lower (242):
ABCA12, ABCB6, ACAT1, ACOT7, ACOT9, ACSL4, AHCYL2, AHNAK2, ANKRD11, ANOS1, ANXA4, AOPEP, ARG1, ARG2, ARHGEF4, ARL8B, ARMCX1, ARNT2, ASNS, ASS1, ATF3, ATP6V0A1, ATP6V1A, ATP6V1D, ATP6V1G1,
ATP6V1H, BBOX1, BEX3, CA2, CALCA, CALML3, CAMSAP2, CCN1, CCN3, CD40, CD55, CDC42EP3, CDKN1A, CDSN, CEMIP, CFB, CHAC1, CHGB, CLCN4, CLGN, CLIC3, CLIC5, COL11A1, COL16A1, COL9A2,
COMP, CPNE1, CRCT1, CTH, CTSD, CTSV, CXCL14, CYB5R1, CYP26B1, CYP51A1, DDAH1, DHCR7, DNAJB14, DNAJB2, DNAJB4, DNAJB9, DNAJC6, DPYSL2, DSC1, DSC3, DSE, DSG1, DSG3, DSP, DUSP14,
DYNC1H1, ECM1, EIF1AY, ELN, ELOVL4, ENPP1, EPS8L2, EXT1, F3, FADS1, FADS2, FAM50A, FBLN2, FBN2, FBXO2, FDPS, FGFR3, FIS1, FLG, FLRT3, FST, FTH1, FUT1, GADD45A, GAS6,
GC, GGH, GNAI1, GPER1, GREM1, HIGD1A, HLA-DQA1, HMGCR, HMGCS1, HMOX1, HSD17B12, HSD17B7, HSPA4L, HTATIP2, IDI1, IFRD1, IL36G, IL36RN, INHBA, IPO13, IRS2, ITPRID2, KDM5D, KIF1A, KLK5,
KLK7, KRT1, KRT14, KRT16, KRT17, KRT2, KRT34, KRT5, KRT6A, KRT6B, L1CAM, LAMP1, LCE2B, LDOC1, LMNA, LRRC15, LSS, LY6G6C, MAP1LC3B, MBOAT7, ME1, MFAP3L, MICAL2, MOAP1, MOSPD1,
MSMO1, MT1M, NEFH, NEFM, NEU1, NFATC3, NNMT, NPR3, NSG1, OGDHL, OPTN, OSBPL3, P4HTM, PEG10, PELI1, PERP, PFKM, PIGG, PIK3C2A, PKP1, PLCB3, PLD3, PLEKHM1, PLS3, PRKCI,
PTPN13, PXDN, RABAC1, RABGAP1, RABGGTB, RAPGEF2, RHOD, RND3, RPS27L, RPS4Y1, RRAGC, RTN2, S100A2, S100A7, SC5D, SCG5, SEC31A, SERPINB5, SERPINB7, SERPINI1, SFN, SHOX2, SIK1, SLC19A2, SLC38A4,
SLC39A14, SLC75A1, SLC7A1, SLC7A5, SLC7A8, SLPI, SMPD1, SNAI2, SPAG9, SPRR1A, SPRR1B, SPRR2B, SRPK2, ST6GALNAC2, SUPV3L1, SWAP70, TCEAL9, THBS1, TM7SF2, TMBIM1, TMEM38B, TMEM41B, TMEM45A, TNFRSF10B, TNNC1,
TNNT1, TP53I3, TPM1, TPP1, TPPP3, TRIB3, TRIM29, TRIM36, TRIP6, TUBA4A, TUBB2B, UBR4, UFM1, WASHC4, WDR47, ZBED2, ZDHHC11

Gene set: AM-580
